Organism: Homo sapiens
Source: Harmonizome dataset LINCS L1000 CMAP Chemical Perturbation Consensus Signatures
Set type: small molecule perturbation
Association: gene-small molecule associations by differential expression of gene following small molecule perturbation
Measurement: gene expression by L1000 assay

Increased expression (237):
HNF1B, RPS14, ZBTB44, GPR143, SERPINB13, TSPY1, SMNDC1, SLC13A4, NAAA, SYK, SCN5A, PHC3, RPL29, MRPL12, SLC67A1-AS, ABCA4, CLDN9, BLMH, TPGS2, AKR1C3, AGMAT, CDKL2, SLC66A1, HCG9, CD1C,
RPS2, RBPJL, EXD3, PAX2, PTPN3, TUBA8, HOXB1, B3GNT3, NQO1, ZBTB24, TRIP10, PRRG3, NBR2, ARTN, KCNIP2, TTC39A, VDAC1, RPS29, CNTFR, MRPL17, CHRM4, RPL13, SLC19A4P, COL4A3, OR1A1,
OR1D2, FCRL2, MTCL2, EDF1, SERPINA1, CAMK1D, SLC5A7, RPL4, GRM4, TEX13B, WARS2, ZFHX3, ABHD11, FBXW10B, C14orf93, LRRC61, SLC6A11, KRT8, FRMD4B, RACK1, ESPN, ELP6, TYR, EIF2B2, CASP8,
MRPS7, TPSG1, LINC03124, PEX2, GTF3C5, POM121L2, PLA2G3, ZNF337, CENPX, ATP10A, PRAMEF11, BTF3, PHB1, HAUS7, ADCYAP1R1, EMX1, OR2H1, DCTPP1, DNAAF11, KRCC1, KYAT3, COPS6, APEH, ENTPD6, ATIC,
FGF23, GJA8, NECTIN1, TMEM212, ZNF217, PREP, PREX2, INO80D, OR2F1, WDR4, PPCS, HOXB7, SLC41A3, IL10RB, PACC1, GPX2, PEX7, IRF5, ASMTL-AS1, LY86, HOXB5, CLUL1, TSPYL1, CYP26B1, TRPV2,
CRYBB3, TMSB4Y, GAS8-AS1, ABCG4, SLC16A5, ZMPSTE24, PTGER2, JPT1, NPR1, FOXP3, EMX2, TBXAS1, CDHR1, FUT6, PTGER3, NOX1, IHH, ELOVL1, SULT2B1, FUT3, PRKG2, RPS13, MGAT3, SEMA3G, APOBEC3F,
GP2, MYB, KCNJ9, CD19, PRAMEF12, ERI3, KCNF1, MBD2, WDR91, SYN1, WHRN, MADCAM1, RPS3A, PTGER4, TYRP1, KLHL29, GFRA1, TFCP2L1, AKR1C1, PDE9A, MCCC1, ZMAT3, CEACAM3, GABPB1, FDXR,
TLK1, CUEDC2, FMO2, CCDC57, ZBTB20, TGM5, CUEDC1, SLC18A1, OR1F2P, PPP1R17, FBXW4P1, CLIC5, CEP41, HTR3A, TDP1, NPEPPS, DNASE1L2, HOOK1, CLDN3, FASN, PDCD6, FAAP24, OCA2, SIRPA, ITGB8,
PLLP, ZNF324B, TEX264, CHRNA2, LILRA4, COX5A, POU2F2, CASP5, IL22RA1, CD70, NUTF2, TXN, SUCLA2, CHMP1B, ARHGEF15, RPL30, HERC3, CR2, HLA-DRA, PIGZ, SLURP1, DNAH3, PRPF40A, SLC38A12, RARB,
PADI3, TRPV4, SMS, AURKB, KIF25, PSMB10, RPL3, OR10H1, ZNHIT3, INCENP, SEMA3C, ATP5MC1

Decreased expression (223):
LGALS8, SLC11A2, IGHMBP2, PPM1E, TENM1, PROZ, ADAM2, CYP7A1, SSBP2, SLC16A2, UBR2, CKAP4, AKR1D1, DMPK, MAN1C1, MTTP, SLC22A4, BPI, SPSB3, CHAC1, SVIL, COL6A2, PHOX2A, GPR85, EHHADH,
SYCP2, SLC30A10, TEX14, CEACAM8, TAC3, AHCTF1, NES, RGS2, SLC2A2, CLTCL1, SCAPER, ZBED4, ZNF331, NIN, SOD2, RNASE3, PADI4, VNN1, IL1RAPL1, SOX30, CYP3A4, MORF4L2, GREM2, CRCP, GYPA,
EPHX2, PPP4R3B, WWOX, RPL6, TSPAN2, CAMP, ZC3H12A, MBNL3, SYNE1, OLFML3, MAGI2, RGS16, MTHFD2L, ST3GAL1, LARP4, CHRD, PGM3, VNN2, ZNF480, ADH6, GYPE, PENK, THPO, PGAP3, TRPC4,
PARP8, PDE5A, CYP3A43, FAM8A1, LINC00115, THRA, HSD17B6, ZNF571, GAP43, PAFAH1B1, CLSTN2, TCEAL9, MAST2, ZRSR2, TRHDE, MCF2L2, GNAT3, EEIG1, H2BC21, ASNS, ACOX2, MINAR1, ZNF254, MGAT4C, ZFX,
AFF3, B3GALT2, MYL1, SLC43A1, RORB, PRG2, DGKE, CEP97, ABHD17A, SETMAR, CRELD2, MMP16, SH3GL2, SCRN3, APOA2, MINDY1, LPAR4, KCNMA1, CYTH1, KCTD5, GNA12, TXLNG, DHFRP3, TOMM70, PITX2,
ACTC1, S100A12, EPB41L5, CHI3L1, NAA60, PTN, UNC13B, SULT2A1, MMP8, CSF2, RALA, APBA2, PBXIP1, CWC25, SOCS6, GRN, PLAUR, IL18RAP, DGKI, TFAP2C, ATP6V1E1, SLITRK3, HMGN5, TRIM24, PURG,
SLC7A2, BCL3, MS4A3, CRISP3, SYCE1L, SEMG1, ENOX2, JUND, EIF3L, GFAP, ST13, GFPT2, SLC7A9, TMOD1, MTMR8, TBX3, SUV39H2, TRIM58, MAP1B, PGLYRP1, MMP9, JMJD6, CD68, TIMM44, LMOD1,
RBFOX2, GNRHR, CD3E, SMAD5-AS1, DTWD1, DIO1, ATP6V0A1, TNFAIP3, TRIB2, SLC30A4, ZNF675, ADGRG3, BASP1, SERPIND1, EMILIN1, CXCL1, ZNF407, THAP9, NALF1, SCAMP5, ST8SIA5, OTC, ALAS2, MMP13, BEX3,
ZNF471, JARID2, AZGP1P1, AZU1, LRP2BP, CCDC15, ZNF214, MYL6, RAB1B, PPFIA1, KERA, KLRC3, CERK, NR1I3, STIM1, UBE3A, TRPS1, KIAA0930, ACADSB, UBAP1, PAQR5, ARID5A, HAUS6

Set: BRD-K67200393
